Gene list: ROCK2
Species: Homo sapiens
Database: Harmonizome dataset LINCS L1000 CMAP CRISPR Knockout Consensus Signatures
Description: Rho-associated, coiled-coil containing protein kinase 2. The protein encoded by this gene is a serine/threonine kinase that regulates cytokinesis, smooth muscle contraction, the formation of actin stress fibers and focal adhesions, and the activation of the c-fos serum response element. This protein, which is an isozyme of ROCK1 is a target for the small GTPase Rho. [provided by RefSeq, Jul 2008] (NCBI Entrez Gene Database, 9475)
Link: https://ncbi.nlm.nih.gov/gene/9475
Set type: gene perturbation
Association: gene-gene associations by differential expression of gene A following perturbation of gene B
Measurement: gene expression by L1000 assay

Increased expression (249):
EFNB2, TPSAB1, NOTCH2NLA, NBPF10, PILRB, SKIC2, DNMT1, LPAR2, SLIT2, TXLNA, CCND2, PNN, SLC75A1, CREB1, AGAP1, GNA11, PHACTR2, CD320, ENC1, DYNLL1, PLCB3, SUGP2, EML3, NSD2, NOTCH2,
DDX39A, PTK2B, TRIO, SNRNP70, PGGHG, ARID1A, NEAT1, NPEPL1, CDK5RAP3, TARDBP, CCNL2, LGR4, BRD4, CIT, LRP8, TCERG1, TNK2, NFATC3, ADGRF5, FBN2, PTP4A3, SHB, KAZN, LUC7L3, EIF4G3,
WSB1, KANK1, MAPK8IP3, PLAAT3, KIF5B, NSMF, AMOTL2, VTCN1, RCAN2, PLXNA1, HMGB3, RRBP1, SRRT, PRRC2A, ZBTB20, ACADVL, OGT, MSANTD2, LPCAT1, MTA1, ZZEF1, ABCC3, SLC4A2, NAA15, WWC3,
TIMP3, GATA2, NKTR, PAXIP1, SMARCC2, TRRAP, TIMM17B, SMTN, CREB3L2, OTUD3, CPSF1, NAV2, STK25, RAPSN, IPO9, JAG1, KLK5, CDH11, CBX1, NOTCH1, P3H2, ABCB6, TSC22D4, NXF1, SPIN1,
KLK11, RTN3, IMPA2, WDR6, DGKZ, ANKRD11, AUTS2, SMAD7, RXRA, HNRNPM, NR5A1, EXOC7, HNRNPA3, ELAC2, REC8, SLC29A1, CBX5, SPATA20, MINK1, DOCK9, USP32P2, TYMS, PSMD2, SRRM2, ALDH3A2,
RAB8A, CCDC92, ANKRD10, SPEN, CAPN15, CAMKK2, TNFRSF25, NPIPA1, MED13, PCDH17, ELN, CTNND1, PGC, DVL1, TSPAN12, ABCF3, PRPF8, PTBP1, SOX9, MPRIP, WIZ, EIF4G1, SFN, DLGAP4, IRAK1,
ARAP1, CEP350, SPRY1, UCKL1, COL4A5, WASL, CPB1, CXCL14, FSTL1, GEMIN4, PIEZO1, TOMM40, TRIM44, AGRN, ADARB1, PPP2R5E, FBLN2, CFTR, MTCL1, ARGLU1, FBXW12, CPSF4, TECR, KCTD14, DAPK3,
KMT5B, GATAD2A, SPG7, MDC1, COL9A2, GALNT10, AP3D1, ATXN7, TP53I11, ALAS1, EIF3B, SGSM2, TCEA2, RNASE1, USP48, BST2, CLUH, DAZAP1, CIC, SMARCA4, DIPK1A, LRFN4, UBR4, AKAP8, MCM7,
DLG1, PFAS, SCRIB, GAS6, BAHCC1, HNRNPDL, EMP3, ANKRD27, ARHGEF1, NUP188, CROCCP2, AZU1, PKD1, PNPLA6, DYNC1LI2, SDC3, INPPL1, MYC, PLK2, ATP13A1, MN1, NISCH, HTATSF1, COL16A1, SAFB,
DGKD, DENND4B, PWWP3A, MAPKBP1, EVA1B, TENT4A, CDK11A, SIX1, SMAD6, GRAMD4, DDAH1, SAFB2, RPA1, USP22, DGAT1, MSL2, TNPO2, MOK, LONP2, KIF14, PKD1P1, PMPCA, P4HTM, DAPK1

Decreased expression (250):
MT1F MT1X DAXX EEF1A2 SSBP2 NEBL CAMK2N1 CD52 CLCA4 LUM ISG20 MMP12 THBS2 MAL MME MT1G CD59 TFF1 SELL CYP1B1 SLC1A1 PLP1 LXN XPO7 MT1HL1
UGP2 MT1H DNAJC12 PSAP CHGB SERPINB9 GRB7 CTSS ABCG2 IFI16 CLDN8 FABP7 FXYD3 HERPUD1 HLA-DRA MT2A VCAN TFPI TSPAN31 TPD52L1 PCSK1 KRT13 KYNU GPNMB CD200
LMCD1 CDKN1A TNFSF10 SERPINA3 SLC22A4 RGS10 MT1M DNTT SYT1 GYPC PDE4B C1orf54 MS4A1 BEX4 DCN NDN HSPB1 CSGALNACT1 ACOX2 RCAN1 CD27 CHMP1B TSC22D1 SPON1 MYO1C
TCIM ALDH5A1 CXADR PPP1R16B PIK3IP1 ATG5 RSL1D1 GDI2 GPM6B SRPX2 PADI2 CXCL12 MLF1 POLDIP2 LAMP3 EIF2S3 MKNK2 CAST MED6 PRKACB CRABP1 PSMB8 MAP2K6 BPHL BCL2A1
SLC26A3 LY96 ADH1B ADAT1 DMAC2L CEACAM7 BAMBI QPCT YPEL5 IRF6 COX4I1 STON1 INHBA CRELD2 RGS13 RARRES1 CHN1 LY75 RETREG1 SOX10 TSPAN1 ERP44 DHRS9 EAPP FAR2
SLC2A5 SLC17A5 ATRAID CLDN7 CCT4 GBP2 CEMIP DDIT4 TUBB2A SLC4A1 LINC00623 TP53I3 TBC1D15 JCHAIN SEZ6L2 RBKS GNG4 ERAP2 LTF CFH MS4A12 GSTO1 SELENBP1 PSME1 BFAR
CXCL5 UQCRC2 CCNG1 PECR SPARC STMN2 IL7R ADPRM DAZAP2 RNF128 RUBCNL RPP40 RPA2 GLIPR1 GNPTAB KRT19 RNF144A EGR2 TMEM59 LCP1 HSPA4 STOM ANXA1 GPR137B GLUD2
DHTKD1 S100A10 RMND1 SLC2A1 CFI ETHE1 CD86 ACP3 NUDT4 IFITM1 MAP1LC3B DNAJB9 EVI2A QRSL1 ITGB3 DDX11 GREM1 EDN3 IGFBP2 SERPINF1 SH3GL2 DUSP22 VAMP8 SLC5A6 TXNL4B
SNX13 ADAMDEC1 ROBO1 ENPP2 ATF3 RFC2 CXCL8 REL PIGP DEPP1 DYRK4 KRT15 C1S HSBP1 INA MMP10 LMO2 CREM SPOCK1 SERPINB1 RAI14 RAB29 PITPNC1 SLC35A3 SRPX
ARPC3 LSP1 SLC30A1 PRKD3 GPRC5A PEX2 SINHCAF RAB8B ELF1 GAP43 AP1S1 ANXA2P2 RRAS2 SOSTDC1 CALB1 ATP5F1C TMEM14B MRPL19 S100B PDE8B ACP5 IL15 MRPL33 LPXN RMDN1
